Organism: Homo sapiens
Source: Harmonizome dataset CMAP Signatures of Differentially Expressed Genes for Small Molecules
Set type: small molecule perturbation
Association: gene-small molecule associations by differential expression of gene following small molecule perturbation
Measurement: gene expression by microarray

Increased expression (99):
ABHD2, ACP3, ADAM17, ADCY1, AHCYL1, AK5, ASPHD1, ATOSB, ATP2A3, B3GNT2, B4GALNT1, BTG3, CACNA1I, CD177, CD58, CDKN1C, CLEC3B, COMT, CTIF, CYTH4, DGCR8, DICER1, DMBT1, DMXL2, DTNA,
EDN1, EFNA1, EMID1, F2RL3, FLOT1, FLT1, FUBP1, GGT1, GPR17, GREM1, GSTT4, HFE, HIPK3, HMOX1, HSD17B6, IFT38, IL5RA, ITGA7, ITIH5, KIDINS220, KIR2DL3, KIR3DS1, KMT2A, LTC4S, MECOM,
MED25, MEF2D, MVB12B, MYF5, MZF1, N4BP2L1, NCOA3, NPR2, NPTX2, NRP1, NYNRIN, OLFML2B, OPRL1, OSGIN2, PASK, PATZ1, PHYHIP, PICALM, PTPN3, PTPRR, RAB40AL, RALGPS1, RGS12, RGS4, RNASE1,
RNF122, RUNX1T1, SIRPA, SLC11A1, ST3GAL4, SYCE1L, SYT17, TBC1D30, TBC1D5, TGFBR1, TLE1, TMC6, TNPO2, TNS4, TRD, TRIM3, TSPAN7, TTC9, VILL, XYLB, ZC3H13, ZFP64, ZNF549, ZNF695

Decreased expression (99):
CINP PTPRS SPIN1 DLL3 LIMS2 THNSL1 ALPK1 PODXL2 KIRREL1 CCDC177 MDM4 IL24 C1orf54 PRR14L PRF1 MFSD11 TUBA4B ZNF492 PDE5A RESF1 SLC9A7 SFXN1 TBXAS1 HOXC8 XYLT2
ZNF669 GABRA2 PLEKHO1 SLC2A8 KCNN1 FAM169A LRP2 GTF2A1 TLN1 RSRC1 PADI1 OSBP2 KCTD17 TAF13 BET1L ARHGEF1 ANKRD1 WDR43 FZD10 ZNF749 PIN1P1 FBXL15 FBRS H1-4 GATC
BCL11B PLA2G1B H2AC18 TMEM209 CRMP1 SLC6A20 ZNF721 SMG1 SLN PCOTH SUZ12P1 GINS4 NME5 DDX6 NFAT5 ESRRG PACS1 RFPL1S H4C3 KCNMB4 TANC2 NFIX C3 FAM86C1P CCDC106
GPRIN2 RASSF8 VN1R1 ZNF652 NKX3-2 TEAD1 VEGFB LMTK1 MIS18BP1 ANKRD36 ATP8B1 ZBTB38 MTERF4 ENTPD5 CD101 PCDHA9 TIPRL IFI6 PRKAA2 BEX1 PAQR5 MYO1F C1orf56 H1-3

Set: ethoxyquin-4321
